Organism: Homo sapiens
Source: Enrichr library L1000 Kinase and GPCR Perturbations
Set type: genes differentially expressed after knockdown, knockout, mutation or overexpression of the named gene
Resource: https://clue.io/

Up-regulated or higher (300):
LOC647070 GALNT12 HPS1 TRIM45 KDM3A MYOM2 ARL4D LOC100131825 SOX4 HOXC8 TGOLN2 STAMBP HNF1B APH1A SACS NSD3 MARCHF8 SNRNP70 COPA CDKN1A FAIM TNFAIP8 ZNF76 GOLT1B IQCK
SLC6A11 TM7SF3 ULK1 GGTLC1 AUH PPP2R5E ZFYVE9 SNAPC3 VCP TLR4 PGM1 VPS53 PHF3 PTPN6 SRPK2 ABTB2 CTBS MARCHF3 CDC42EP2 TSHZ2 NKTR ARHGEF12 WDR47 NUDT18 CCL25
SMG6 TWF2 PPFIA4 NIPBL MUC7 MKRN3 DPM1 APBB1 BPGM CALCRL EGLN1 SPTBN1 CFDP1 PPARD SLC24A1 MUC5AC CEBPD PVR EN1 MAP2K5 TMEM8B PPP2R5B THAP3 MOGAT2 RALB
TNNI2 RTF2 WBP2 PF4V1 OSBP KDM7A ALDOC NRG1 NFX1 GPD1 JMJD6 MPST PRDM8 GOLGA3 SF3A1 SYF2 SECISBP2L ZNF226 DNAJC4 ATP2A1 BLCAP RARB GNAS ARAP2 LOC100294145
SMR3B CSNK1G1 TRADD NLGN4X CACNB1 SSX7 SULT1B1 FEZ2 MYL1 IFIT5 SNX13 BZW2 GMEB2 COPG1 NTSR2 ARID3A AFTPH IGSF1 ITGB4 RIC3 SLC41A3 ZBTB20 TPRA1 STARD5 ARFIP2
PNKP TP53I11 ABCC5 IL21 MCPH1 ANK2 GOLGB1 ELAC2 SQSTM1 CCDC93 FBXW4P1 KRT15 SNX6 TRMT1L DYRK3 SLC14A2 HSPA9 CBLB RGP1 SMAD4 CYLD RGS12 VPS28 NGF FKBP14
MYCBP HNRNPD VSIG10 NPY6RP PDLIM4 SND1 SEMA4G CYP2U1 YIPF4 DDIT4 ATF7 VIPR2 SCTR VAC14 LRRC8D TUSC3 KCNG1 PSMG2 PARD6A SEC61G RECQL4 PNPLA3 ZNF451 PSG4 SLC25A5
CACNB4 HCN4 FASLG GNAQ XPO7 CMAHP DAP3 SRSF11 ADCYAP1R1 CEP63 MRPL2 GRIK1 PITX3 CASP2 TRAPPC6A HERC6 TP53BP1 MAP2 TNFSF18 SSBP2 SLC66A1 KCNK5 LATS1 RBM25 LRRTM2
UBXN1 STXBP5L SYDE1 USE1 CACNG1 ZNF587 GOLGA2 ILF3 CLDN3 FLNB EVX1 PRRX2 ATF2 RHOV PDLIM1 ATF6 AP3B1 BLTP1 CETN3 MPI RNMT KLHL27 LRRC42 HDAC6 WSCD2
HLA-G GRB14 GATB ZFP36 TBX10 CCDC30 PRSS12 CTDP1 SHOC2 RNF40 TRA2A SLC19A4P CD207 RPL23AP32 TULP4 SPTB CDHR1 PADI2 NCOA3 KIF17 SEC63 EXOC7 PAPOLG LOC254896 FER1L4
RNF122 FER TTLL5 ACTR1A TBX19 TTC23 MINDY2 SH3BP1 PIK3R2 EHHADH ANG PYROXD1 SND1-IT1 TNKS MELK TNIP2 TSG101 ADPRH CEACAM4 HSPB3 OGA ID2 SNF8 ITIH5 FAM114A2
NEMF SPATA6L PEX11A GOSR1 P2RY1 FXR1 PRMT2IP F8 PLAA CALCOCO1 ADAMTS7 CLSTN3 FNDC3B SLC4A7 NOS3 KLF5 SCIN MYL12B GDF11 MELTF FBP2 GNAI2 CALU KIR2DS2 HUWE1

Down-regulated or lower (300):
AAMP, AANAT, ACSBG2, ADAM3A, ADGRA2, ANKS1B, ANXA7, AP4E1, AP4S1, APPBP2, ARID4B, ARMC7, ARPC1A, ASMTL-AS1, ASPM, ATP8A2, ATP8B3, AURKB, AURKC, AVPR2, BAG2, BCKDHB, BICD2, BPNT1, BTG4,
BTNL2, C2CD2L, C5AR2, CAB39, CAST, CATSPERZ, CCNB1, CCNB2, CD247, CD46, CDC45, CDC50A, CDK5R1, CELA2B, CENPA, CFAP46, CHAC1, CHKA, CHRNB3, CLPS, COLEC10, CORO1B, COX6C, CRACDL, CRHR2,
CSK, CTAGE11P, CTRL, CWH43, CYLC1, CYLC2, DCLRE1B, DCT, DCTD, DCUN1D4, DELEC1, DERA, DGUOK, DHRS7, DIAPH1, DPP8, DRD1, DRD3, DSCC1, DZIP1, ECD, EDA, EEF1E1, EGF, EIF4H,
ELOVL6, ENTPD2, EVPL, EXOSC2, EXOSC5, FBXO41, FBXW2, FGF18, FGF22, FOXN3-AS2, FRMD1, FTCD, GEMIN6, GINS3, GINS4, GNAT2, GNPDA1, GPBP1L1, GPR39, GRID2, GRIN2B, GSG1, GUCY1B2, GUCY2F, GUSB,
H4C6, HMGN2, HNRNPH1, HOXD13, HPSE2, IARS2, ICMT, IFNA1, IFNA2, IFNA4, IFNA5, IFT88, ITGAE, KANSL2, KATNA1, KDM4D, KHDC4, KIAA0040, KIF14, KIF20A, KIF2A, KIF2C, KIR2DL3, KLHDC4, KRT24,
KRT3, KRT36, LAMP5, LBR, LBX1, LCN1, LDHB, LINC00474, LINC01558, LOC100287483, LOC220077, LOC51145, LOC57399, LOC646934, LY6G6D, LYPLA1, LYRM1, MCL1, MCM3, MIIP, MLLT10, MPHOSPH6, MPL, MRPS2, MRS2,
MTR, MYCNOS, NCAPG2, NKX3-2, NMBR, NPAP1, NPPB, NUP85, NUP93, NXF2, OPN1SW, OR1F2P, OR2W1, OR7A17, OTUB2, OVOL1, P2RX3, P2RY4, P2RY6, PADI4, PALS2, PAPOLB, PARP1, PCCB, PCDHA2,
PCNA, PDC, PDE6H, PDIA6, PES1, PHAF1, PHF10, PHTF2, PITPNB, PITPNM1, PKD2L2, PLA2G2E, PLAAT1, PLEKHG3, PLK4, PNN, POLR2D, POLR2K, POU4F2, PPIA, PPP2R3C, PRDM11, PRDM2, PRPH, PRSS23,
PSME1, PSME2, PTPRN, PTTG3P, PUS1, PZP, R3HCC1L, RAD51, RAD54B, RAE1, RB1, RBMS1, RCOR1, RECK, RER1, RERE, RHCG, RHPN1-AS1, RNF138, RNF17, RNF186, RPA1, RPE65, RPIA, RPL13P5,
RPL18, RPLP0, RPS12, RUNX1T1, SAA3P, SLC11A1, SLC25A32, SLC2A4, SLC35A1, SLC43A1, SLC6A15, SLC7A4, SMAP1, SMC1A, SMIM2, SNRNP40, SNTB2, SOX14, SOX30, SPACA1, SPAM1, SPC25, SPECC1L, SPOUT1, SPP2,
SRP72, SRR, SRY, ST8SIA2, STAU1, STK16, STMN3, STMN4, STN1, SUCLA2, SYNCRIP, TAF4, TAF9, TARDBP, TAS2R13, TAS2R7, TAS2R9, TBC1D29P, TCF3, TFAM, THOC5, TIMELESS, TM2D3, TMEM109, TMX1,
TNFRSF21, TNK2, TREX2, TRIP11, TRMT13, TRPM1, TRPV5, TSPAN4, TTPA, TUBGCP2, UBE2E3, UPF3A, USH1C, UTS2, VPS13C, XRCC3, YBX3, YY1, ZBTB24, ZNF205-AS1, ZNF440, ZNF471, ZNF770, ZNF816, ZP2

Gene set: PXK knockdown 96h PC3
